# BRD-K86677819

Organism: Homo sapiens
Source: Harmonizome dataset LINCS L1000 CMAP Chemical Perturbation Consensus Signatures
Set type: small molecule perturbation
Association: gene-small molecule associations by differential expression of gene following small molecule perturbation
Measurement: gene expression by L1000 assay

Increased expression (249):
UNG ALDH9A1 BRME1 MSRA ADAT1 SFI1 OR10J1 GIPC2 MUC3A LRRC37A3 RNF186 INHA TRMT2B TPMT SIGLEC1 OR3A3 NDUFA9 LGALS9 WDR76 ATP8B4 CRYBB2P1 HELLS DBF4B SH3BGRL DEGS1
ADAP2 ARVCF H2AC25 PAFAH2 MFSD11 NEK2 ADORA3 TK1 UQCR10 DSTYK CRYBB1 SUZ12 HOXD13 LEPROT SLC13A3 CNIH4 SNX10 PIN4 PTPRO MYO9A SEMA6D ERGIC2 MAGT1 GGTLC1 KIRREL1
SYNJ2BP POLR2J4 USP29 FMO1 MTCL2 SNX29 DENND2D FBXO9 SIGLEC7 RAP2C CYP21A2 CLPX GINS3 MC2R SUOX TAS2R1 ZNF573 RHPN1-AS1 ORC1 ACSF2 LOC283683 PLD1 ZP2 CHRNA6 UBQLN4
MBTPS2 SHCBP1 CCDC71 SLC5A12 RPL23AP32 AQP7 ATAD5 SLC2A4 TRIM38 KRT32 TMEM51 UMOD MOB1A MICALL2 BCO1 POU3F2 NUP43 PGM5 RPS6KA1 CADPS2 SULT1B1 GTF2H3 FAM153A POGLUT1 MTARC2
GLCE ZNF484 TCN2 RPUSD2 NAIP SLC28A2 TMEM147-AS1 ACE2 KHK ACTL8 TST CUBN SNTB2 PRKACG TOR1AIP1 TXN2 CRHR1 RAD54B CRYAA COQ6 XPNPEP3 RAD51AP1 SDHC VEZT SNRPA1
MGAT4A KIF13A GGT1 NPFFR1 TYROBP PEX12 DPP8 SLC22A6 SDF2 RBBP7 YTHDC2 NTNG1 CYP17A1 DCXR GUSBP3 CASP6 MOGAT2 DHX58 RNF122 BBS4 ESR2 KIAA1614 FAM120C TMEM255A XRCC2
TAF1B MAP2K7 TRPM8 GGCT PPP1R12B IPO13 SLC13A1 KIF20A LRRC19 PIAS1 ADAMTS12 ELP6 HAGH DSCR4 FABP6 GPD1 ACACB MTNAP1 NDUFB11 GINS2 ZMYM1 MOB3B GIPR PSMB8 TWF1
PBLD CDC23 ISOC1 CENPM CRYGA MCHR1 CIAO3 DEFA5 TP53AIP1 FAM234B DUSP21 KLHDC8A CBY1 ZNF562 ATP1B2 ATP5IF1 CEP152 PPCS SPIN2A VPS33B CHST5 RFWD3 DENND1B SLC22A2 ZNF221
OAZ2 CPM BTD PRIM1 SEC14L1P1 MIS12 SLC16A10 COA1 FAM131B RAD21 TREM2 SLC12A3 CEP15 ZNF76 CDKN2C KIR3DL1 DAB2 ZNF362 A4GNT SRCAP NARF DPEP1 CKAP2 NUP214 GSPT2
SEMA3A H4C7 CWH43 KIAA0753 PRR11 DCSTAMP ZBED8 TFB1M TMEM143 ACAD10 GINS1 CRYGB EPHA5 ZNF611 IPPK ZNF652 LARS1 MEP1B ZKSCAN3 SLC25A23 MRPS11 PATJ ZNF83 TRIM52

Decreased expression (225):
SERTAD3, SMAD7, UGP2, USP20, ZPR1, MBOAT2, STK25, APOA2, STK24, SCCPDH, COL5A1, SERPINA10, WDR1, BHLHE40, ENC1, SPATS2L, OXSR1, LRRC32, CBLB, NFATC1, PDIA5, MUC5B, DOK4, AKR1B10, SLC9D1,
DUSP2, FOSL2, DNASE1L1, MAD1L1, GAB2, TBX2, DDX54, SLC17A9, HTRA2, NOTCH3, ETFA, F7, SYNE3, PJA1, HOXC13, ASB6, ACVR1, DVL1, KCNA5, SMARCAL1, SLC25A15, SLC29A2, CAMSAP1, DUSP5, TRAK1,
F5, PLXNA2, SLC43A3, GRK5, SLC20A1, VTN, TTR, SLPI, GPR35, APBB1IP, DACT1, LMCD1, EPHB6, ZNF783, PPP1R15A, BRD3, TMEM127, SMURF1, CCDC92, SHMT2, KRT16, IQSEC1, PLEKHA6, ID1, AHSG,
CDA, DDIT4, MAEA, IL5RA, TICAM1, DAZAP1, CTBP1, MXD1, AZI2, NR0B2, KRT7, PEA15, SEM1, TNF, ZNF444, PRSS1, NAMPT, SLC66A2, POU2AF1, GTF2IRD1, NSMF, TRIP6, SKI, ARPC1A, NDST2,
TBC1D16, SYNPO2L, C11orf24, ULBP1, XBP1, TENM4, IQSEC3, ARHGEF2, C5, SARS1, MUC5AC, LRRC47, RFX3, STK17B, TBC1D2, TSPAN14, GPX2, CYP4F11, GNA15, IL21, CHST2, CRISPLD2, C4BPB, P3H1, ELL,
PPP6R2, PCK2, YARS1, TRPV2, C4BPA, MAVS, CES1, DAAM2, AKR1C2, PDGFRB, CSTPP1, DCPS, OLFML2B, PIEZO2, AKR1C1, VGLL3, TTLL1, ABCB6, STX11, KRT18, DENND5A, MEN1, GNB1, ZBTB43, ITGBL1,
PLK3, ATIC, EMP1, IER5, KALRN, TCF7L2, DBN1, ATP7B, SERTAD2, BSPRY, PLEKHM2, PVR, BICRAL, PER1, PACS2, PUS1, RETREG2, TM9SF4, ATP2B1, PARVB, EIF3F, ARHGAP26, RPL36AL, IL4, CENPB,
F9, SCAPER, TMEM131L, APOBEC3A, HR, RPH3A, PALLD, TFPI, BAAT, SLC43A1, COCH, PHACTR1, VPS51, WSB2, B4GALT1, CDC42BPB, HTATIP2, SIK3, MARCKS, SERPINC1, FNDC3A, TBC1D1, SPOUT1, PRELID3A, IL17A,
CCN4, TTN, BPIFA1, S100P, HDLBP, MN1, PHC2, F2, IL4R, PRKX, NFKBIE, PTPRT, SORBS2, THADA, PDE4DIP, PDGFA, ZNF423, PITRM1, H6PD, HDAC4, MPIG6B, TNFRSF14, DCAF17, FGF21, KHNYN
